# CPC012 A375 6H-BRD-K62169556-10.0

Organism: Homo sapiens
Source: Enrichr library LINCS L1000 Chem Pert
Set type: genes differentially expressed after treatment with a drug or compound
Resource: https://clue.io/

Up-regulated or higher (58):
- ADAM10 (ADAM metallopeptidase domain 10)
- ADCY2 (adenylate cyclase 2)
- ANP32A (acidic nuclear phosphoprotein 32 family member A)
- AP2S1 (adaptor related protein complex 2 subunit sigma 1)
- ARID5A (AT-rich interaction domain 5A)
- ASRGL1 (asparaginase and isoaspartyl peptidase 1)
- ATP1A1 (ATPase Na+/K+ transporting subunit alpha 1)
- ATP2B1 (ATPase plasma membrane Ca2+ transporting 1)
- C2CD5 (C2 calcium dependent domain containing 5)
- C5 (complement C5)
- CBLL1 (Cbl proto-oncogene like 1)
- CCL18 (C-C motif chemokine ligand 18)
- CCL25 (C-C motif chemokine ligand 25)
- CD40 (CD40 molecule)
- CDH3 (cadherin 3)
- CDHR1 (cadherin related family member 1)
- COL8A2 (collagen type VIII alpha 2 chain)
- CPA4 (carboxypeptidase A4)
- CROCC (ciliary rootlet coiled-coil, rootletin)
- CYP2J2 (cytochrome P450 family 2 subfamily J member 2)
- CYP2W1 (cytochrome P450 family 2 subfamily W member 1)
- DCAF10 (DDB1 and CUL4 associated factor 10)
- DNAH9 (dynein axonemal heavy chain 9)
- DRD2 (dopamine receptor D2)
- DYNC2LI1 (dynein cytoplasmic 2 light intermediate chain 1)
- ENTREP3 (endosomal transmembrane epsin interactor 3)
- ERLIN1 (ER lipid raft associated 1)
- FAM13B (family with sequence similarity 13 member B)
- FBXL12 (F-box and leucine rich repeat protein 12)
- FBXO9 (F-box protein 9)
- FERRY3 (FERRY endosomal RAB5 effector complex subunit 3)
- GREM2 (gremlin 2, DAN family BMP antagonist)
- GRID2 (glutamate ionotropic receptor delta type subunit 2)
- GRIK1 (glutamate ionotropic receptor kainate type subunit 1)
- HSD17B11 (hydroxysteroid 17-beta dehydrogenase 11)
- IL27RA (interleukin 27 receptor subunit alpha)
- ITGA4 (integrin subunit alpha 4)
- JUN (Jun proto-oncogene, AP-1 transcription factor subunit)
- MNAT1 (MNAT1 component of CDK activating kinase)
- MTERF3 (mitochondrial transcription termination factor 3)
- MVB12B (multivesicular body subunit 12B)
- NPEPL1 (aminopeptidase like 1)
- NPRL3 (NPR3 like, GATOR1 complex subunit)
- NQO2 (N-ribosyldihydronicotinamide:quinone dehydrogenase 2)
- PPP1R14B (protein phosphatase 1 regulatory inhibitor subunit 14B)
- PTK2B (protein tyrosine kinase 2 beta)
- RBM15B (RNA binding motif protein 15B)
- RFX1 (regulatory factor X1)
- RPA1 (replication protein A1)
- SLC25A13 (solute carrier family 25 member 13)
- SLC27A3 (solute carrier family 27 member 3)
- SMNDC1 (survival motor neuron domain containing 1)
- SNCA (synuclein alpha)
- SOX11 (SRY-box transcription factor 11)
- TCERG1 (transcription elongation regulator 1)
- TRIM13 (tripartite motif containing 13)
- UBE2C (ubiquitin conjugating enzyme E2 C)
- UBQLN2 (ubiquilin 2)

Down-regulated or lower (18):
ACO2 ATP8B4 BSPRY CADM4 CENPC COL11A2 DHDDS DICER1 EGFR EHD1 EML3 FMO2 HSPH1 IGHM MELK NREP PHGDH ZNF586
